CPC006 HCC515 24H-mst- 312-11.1
Homo sapiens, Enrichr library LINCS L1000 Chem Pert

Set type: genes differentially expressed after treatment with a drug or compound
Resource: https://clue.io/

Up-regulated or higher (106):
- EI24 (EI24 autophagy associated transmembrane protein)
- CEP76 (centrosomal protein 76)
- ARSL (arylsulfatase L)
- BAP1 (BRCA1 associated deubiquitinase 1)
- DEFB1 (defensin beta 1)
- ARHGEF3 (Rho guanine nucleotide exchange factor 3)
- TANK (TRAF family member associated NFKB activator)
- GNAI3 (G protein subunit alpha i3)
- ACO2 (aconitase 2)
- CRADD (CARD and death domain containing adaptor protein)
- FLJ42627 (uncharacterized LOC645644)
- TCP11L1 (t-complex 11 like 1)
- GET1 (guided entry of tail-anchored proteins factor 1)
- CD53 (CD53 molecule)
- PGRMC1 (progesterone receptor membrane component 1)
- BIRC2 (baculoviral IAP repeat containing 2)
- CDC14A (cell division cycle 14A)
- NOX4 (NADPH oxidase 4)
- CUL9 (cullin 9)
- NKAPD1 (NKAP domain containing 1)
- LRRC14 (leucine rich repeat containing 14)
- CPD (carboxypeptidase D)
- CDH15 (cadherin 15)
- VWA7 (von Willebrand factor A domain containing 7)
- CACTIN (cactin, spliceosome C complex subunit)
- CD55 (CD55 molecule (Cromer blood group))
- GADD45B (growth arrest and DNA damage inducible beta)
- HOMER2 (homer scaffold protein 2)
- ADK (adenosine kinase)
- AMDHD2 (amidohydrolase domain containing 2)
- MCM3 (minichromosome maintenance complex component 3)
- ARHGAP19 (Rho GTPase activating protein 19)
- CHIT1 (chitinase 1)
- C2orf72 (chromosome 2 open reading frame 72)
- PNMA2 (PNMA family member 2)
- SYK (spleen associated tyrosine kinase)
- FAH (fumarylacetoacetate hydrolase)
- PLCE1 (phospholipase C epsilon 1)
- NOSIP (nitric oxide synthase interacting protein)
- AKT1 (AKT serine/threonine kinase 1)
- GRN (granulin precursor)
- KDM4C (lysine demethylase 4C)
- AFM (afamin)
- JPT2 (Jupiter microtubule associated homolog 2)
- TBC1D1 (TBC1 domain family member 1)
- JMJD7 (jumonji domain containing 7)
- PAX4 (paired box 4)
- ARHGAP22 (Rho GTPase activating protein 22)
- CTTN (cortactin)
- CDH3 (cadherin 3)
- DHRS7 (dehydrogenase/reductase 7)
- EEF1A2 (eukaryotic translation elongation factor 1 alpha 2)
- HLF (HLF transcription factor, PAR bZIP family member)
- ARHGEF6 (Rac/Cdc42 guanine nucleotide exchange factor 6)
- ATP2B1 (ATPase plasma membrane Ca2+ transporting 1)
- CALU (calumenin)
- NFATC4 (nuclear factor of activated T cells 4)
- GPC1 (glypican 1)
- CRTC3 (CREB regulated transcription coactivator 3)
- CAPN10 (calpain 10)
- STIMATE (STIM activating enhancer)
- CLCN7 (Cl-/H+ antiporter 7)
- TRMT5 (tRNA methyltransferase 5)
- GABRB3 (gamma-aminobutyric acid type A receptor subunit beta3)
- EFR3B (EFR3 homolog B)
- NTRK2 (neurotrophic receptor tyrosine kinase 2)
- BMAL1 (basic helix-loop-helix ARNT like 1)
- HADHA (hydroxyacyl-CoA dehydrogenase trifunctional multienzyme complex subunit alpha)
- EPS15 (epidermal growth factor receptor pathway substrate 15)
- DOCK6 (dedicator of cytokinesis 6)
- ABI2 (abl interactor 2)
- RAD50 (RAD50 double strand break repair protein)
- CD28 (CD28 molecule)
- EIF3M (eukaryotic translation initiation factor 3 subunit M)
- TAF1A (TATA-box binding protein associated factor, RNA polymerase I subunit A)
- BRAP (BRCA1 associated protein)
- NR4A3 (nuclear receptor subfamily 4 group A member 3)
- CHD8 (chromodomain helicase DNA binding protein 8)
- CDKN2D (cyclin dependent kinase inhibitor 2D)
- GHR (growth hormone receptor)
- IL17RC (interleukin 17 receptor C)
- ERAL1 (Era like 12S mitochondrial rRNA chaperone 1)
- ERLIN1 (ER lipid raft associated 1)
- GTF2H3 (general transcription factor IIH subunit 3)
- CCND2 (cyclin D2)
- ABCA4 (ATP binding cassette subfamily A member 4)
- CLCN4 (Cl-/H+ antiporter 4)
- PSMB8 (proteasome 20S subunit beta 8)
- AP3D1 (adaptor related protein complex 3 subunit delta 1)
- PNP (purine nucleoside phosphorylase)
- KATNA1 (katanin catalytic subunit A1)
- TRIM13 (tripartite motif containing 13)
- C2orf68 (chromosome 2 open reading frame 68)
- CDC42EP1 (CDC42 effector protein 1)
- ABCF2 (ATP binding cassette subfamily F member 2)
- FOXG1 (forkhead box G1)
- KAT8 (lysine acetyltransferase 8)
- CDHR1 (cadherin related family member 1)
- CACNA1A (calcium voltage-gated channel subunit alpha1 A)
- ITGB3BP (integrin subunit beta 3 binding protein)
- KCNJ3 (potassium inwardly rectifying channel subfamily J member 3)
- KRT31 (keratin 31)
- UGT8 (UDP glycosyltransferase 8)
- CD300A (CD300a molecule)
- TKFC (triokinase and FMN cyclase)
- AASS (aminoadipate-semialdehyde synthase)

Down-regulated or lower (64):
ZNF79, LINC01565, BHLHE40, EBP, PIK3R3, CALD1, ZNF783, COMMD8, FGFR2, ATP6V1D, ATP2B2, INAVA, GFRA2, CEP41, CIAO3, TMEM242, DNAJB6, DDIT4, MELK, AXIN1, PTMA, CABIN1, CCNP, AURKA, PLOD3,
NPAS2, EIF2B3, ARTN, PAF1, GNA11, C22orf46P, COBLL1, TIMM9, SMNDC1, DTNB, CR2, IGFALS, CAPN6, BMP1, DTNA, DOCK9, FBN1, CHD9, EXOSC2, PHC1, ERG, AHSG, MRPL19, RAP1GDS1, BTG2,
EIF4G1, DGKA, THAP11, ARFIP1, ZNHIT6, DNAI1, CD24, DPP6, CDH6, PAICS, DICER1, ADAMTS2, AKAP9, MAB21L4
